Organism: Homo sapiens
Source: Enrichr library RNAseq Automatic GEO Signatures Human
Set type: genes differentially expressed between conditions of a GEO RNA-seq study

Up-regulated or higher (250):
TRIM16L, GCKR, LAG3, NBEA, ABO, LAYN, TENM2, KIAA1217, SFRP4, NBEAL1, CHST9, LIMS2, RP11-214K3.25, IGFBP5, KRCC1, MMP24, MAMDC4, ADCY6, MFNG, B3GNT4, RP5-1187M17.10, CAMK1, FOXP2, IMPA2, EDA2R,
FSBP, CDKL5, BIVM, GRIN2A, APBA1, KMO, PITPNM1, CELSR2, SEMA6D, AC007325.2, MIR1915HG, CYP7B1, CTD-2192J16.17, PCDHB9, NRCAM, DRAM1, PIK3C2B, PHLDB2, KCNIP1, PTPN13, ATP6V1G2, ABI3, SYTL2, LRP1, PRUNE2,
NDRG2, HOGA1, SYNPO, FHDC1, COL4A5, IGFBP3, BCL3, DMRTA1, SNX18P26, RP4-663N10.2, PORCN, VASN, RARRES2, RAP1GAP, ABCA1, VSIR, PLEKHG4, RP11-613M10.9, TSPAN2, RAB43P1, HOXC4, SOX12, ALDH1A1, DIP2C, SLC33A2,
FOLR1, CYFIP2, DGKH, NPY1R, ZBTB20, SLC26A1, MAB21L3, L1CAM, INPP5J, SLC2A9, LRRK2, TENM3, MEGF6, DDN, RP11-241F15.1, EYA2, PLXDC2, FAM149A, ARHGEF35, CES5A, MAL, SLC6A6, RYR2, COL9A2, SAMD11,
TCEA3, ATP1B1, TNC, ZBTB7C, AC009022.1, GUCY1A1, CARD10, ELF3, TRABD2B, RP11-357E16.1, ENPEP, TMEM47, MXRA5, MYH7B, SEMA5A, HECW1, NUDT18, SLC37A4, CXCL16, TNS1, GAA, FLG, MRAS, CCDC120, PRIMA1,
EPOR, ARHGAP6, HSD17B8, RP11-571M6.15, AC007192.4, BCL7A, ZNF618, AIF1L, PHLDA3, TNFRSF6B, ARHGEF34P, JAKMIP2, EGLN3, ZRSR2P1, SSC5D, LRRC37A3, ADGRG1, PPP1R9A, GPRIN2, DAPK1, SEMA5B, SPATA18, ZNF395, GXYLT2, C1orf116,
PCSK5, DPP4, NCAM1, CDON, SLC29A4, KALRN, DGKI, CACNB3, ARTN, ELFN1, ARHGEF6, ATP8A1, CEBPD, ANO9, SSPN, HDX, HIP1R, MDK, SYNE1, PPM1H, EPHB4, CFI, IRS2, NACAD, DIRAS2,
NLGN4Y, ITIH5, ABCC6, CASTOR3P, BX004987.1, CRISPLD2, SLC2A10, DUSP8, PTGES, AKR1D1, H3C6, RP11-551L14.4, EVC, GUCY1A2, ARHGEF5, RASSF4, BP-21264C1.1, SYT11, CADM1, ABCC9, NR0B1, FAT4, ALDH2, SLC44A3, MTUS1,
DNAJC12, RNASET2, TBKBP1, RGS14, MATN2, OTUD1, SFRP2, HOXB13, EFNA1, NCOA1, ABCB6, SULT1A1, CPA6, UGT1A3, RTN4R, NTN1, C21orf140, KLHDC7A, PREX2, H4C14, ARHGAP28, CYTL1, MACROD2, OLFML2A, LAMA3,
KIF12, FGFR2, GABARAPL1, SLCO2A1, TRIM22, CDH16, DUSP16, SYT13, ADAMTS15, SCN8A, TCN2, ABCA12, STK32B, TUBA1A, PCDHB11, SLC16A4, BARX2, SP9, SLC16A5, OXR1, SEMA3B, CNTN6, ANO3, RASA4B, MAP7D2

Down-regulated or lower (250):
ABHD17C, ABHD3, ABT1, AC092155.1, ADAMTS12, ADAP1, AEN, AGAP10P, AL513523.1, AL513523.2, AMIGO3, ANGPTL4, AQP7P1, ARHGAP22, ARMC5, ARRB1, ASB6, BCS1L, BEND3, BGN, CALML4, CASKIN2, CCDC85B, CCN2, CCN5,
CD274, CD83, CDH18, CEACAMP10, CERKL, CGAS, CHST1, CHST10, CMTM7, CNTN1, COL4A3, COL4A4, COL5A1, COL5A3, CORO2B, CPT1A, CSF2, CSNK2A3, CXADR, CYBRD1, CYP24A1, CYTIP, DAB2IP, DDIT4L, DDX51,
DGAT2, DGKG, DNAJB6, DNAJC2, DNMBP, DOCK4, DSP, DUSP6, EFHD1, EFNB1, ELK3, EMP1, EPB41L4B, ESF1, ETV1, ETV4, ETV5, EVA1C, FBXW4P1, FGF1, FGF5, FLI1, FMNL3, FOS, FOSB,
FOSL1, FYB1, G0S2, GAR1, GFPT2, GLUL, GMPR, GPR3, HBEGF, HES1, HMGA1, HMGA1P1, HNRNPLL, HSPA1A, HSPA1B, HSPA6, HTR7, IGF2, IL11, IMP3, INAVA, INPP5A, ISY1, ITGA4, JMJD6,
KBTBD8, KCNQ3, KIAA1549L, KIF5C, KLF2, KLHL21, KRI1, KRT18, KRTAP2-3, LAMA4, LAPTM5, LCP1, LGR5, LRRC19, LRRC38, LRRC8C, LSP1, LYAR, MAGEA3, MAGEA6, MAP2K3, MAP3K14, MAP3K5, MARCHF4, MARS2,
MFSD2A, MFSD2B, MLKL, MMP16, MPHOSPH6, MROH6, MSX1, NCDN, NDUFAF4, NGFR, NIP7, NIPAL1, NLE1, NLRP3, NOS3, NPIPA2, NRG2, NSRP1, NT5E, ODAD2, ODC1, OSBPL1A, OTUD6B, PAK1IP1, PCDH10,
PCGF6, PDCD11, PDE5A, PDPN, PDRG1, PGF, PHF5A, PHLDA1, PHLDA2, PKIA, PLAUR, PLCL2, PLEKHF2, PLVAP, PLXNA4, PNP, POLR1C, POLR1E, POTEE, PPIF, PRDM16, PRMT2IP, PSMC3IP, PTGDS, PTN,
PUS3, PXYLP1, RASA3, RCL1, RELT, RIMBP3B, RIOK1, RNF138, RP11-2C24.9, RP11-777B9.5, RPF1, RPF2, RPP30, RPP40, SAMD5, SEMA7A, SENP3-EIF4A1, SERPINB2, SFN, SGK1, SH2B3, SH2D1B, SIGLEC15, SLC16A1, SLC1A3,
SLC25A19, SLC25A22, SLC29A1, SLC7A2, SLCO1B3, SLIT2, SMAGP, SMIM11, SMN1, SNAPC1, SPANXA1, SPANXA2, SPANXB1, SPN, SPRED1, SPRY4, STX1A, SURF6, SYTL4, TENT5C, TERT, TFB2M, TGFBR3, TIMP3, TLR4,
TMEFF2, TMEM158, TMEM201, TNFRSF10A, TRHDE, TRIB2, TRMT6, TRMT61A, TSEN54, TSPAN18, TTC4, TUBB2BP1, TWNK, U2AF1, UAP1, UBASH3B, UTP11, UTP15, WDR74, WLS, WNT5A, YRDC, ZBTB9, ZNF175, ZNF649

Gene list: 786-O Rcc Prdm16 Lentivirus GSE130049 1
Study: GSE130049
